Metacycline
Homo sapiens, Enrichr library LINCS L1000 Chem Pert Consensus Sigs

Set type: genes differentially expressed after treatment with a drug or compound
Resource: https://maayanlab.cloud/sigcom-lincs/#/Download

Up-regulated or higher (248):
CCNB1, DAPK1, TFF1, BIK, SLC2A10, MMP13, PTPRZ1, RAB25, FCGBP, NOTCH1, CANT1, AGR2, MUC5B, PLAC8, LTF, TSPO, CLIC4, EPCAM, NTS, COL5A1, LDLRAP1, CA2, KAZN, CTSK, TTC3,
GALNT3, ATP10D, MAGED1, MLC1, GPX2, ACADVL, MYB, PFKL, COL9A3, RGCC, PYCARD, EFNB2, FADD, NAT1, ARMCX2, POLR2A, ZHX2, TFF3, CLEC5A, BGN, OLFML2B, CDH11, ELANE, MAP1A, PSAT1,
PLAU, SLC15A2, PSD3, SULT1A2, RUNX1, CDK5RAP3, SELENOW, SOX9, ABAT, CLIP2, HGSNAT, RAB15, PXDN, TMPRSS4, CST7, CASP10, ERLIN2, CLEC11A, AEBP1, ABHD2, LHPP, C5, APBB2, PLBD1, PLEKHB1,
TPST2, IGFBP2, ZNF443, ADD3, FPR1, S100P, COPS7A, DLG5, BEX1, ENC1, CDK14, ARNT2, PFN2, MARCKSL1, ZNF587, TPM2, CP, FOXO4, ATP9A, SCRG1, GALNT7, NBPF10, FN1, FGFR3, PROM1,
S100A9, HEBP1, PROS1, THBS2, EFHD1, SELENOP, S100A14, TMT1A, UCHL1, EVI2A, ATP6V1A, UAP1, SSBP2, ACAT2, ANO1, PAN2, MYO6, RPS4Y1, MMP2, TPM4, SPINT2, SERPINB5, GPNMB, MUC5AC, GABRP,
FCGRT, CAMK2N1, CAPG, CTBP2, GTPBP8, MRPS16, CNPY3, ABCA2, CIRBP, MINDY1, TSPAN13, MAN1C1, ATP2A3, CTSH, COMP, OXA1L, MBP, KLHDC2, SLC1A4, NUMA1, GLUL, LTBP3, VPS37C, KRT20, SPATA20,
TRIB2, NFAT5, MYH10, FKBP1B, TAGLN, PDP1, DDR2, RAB13, PLXNB2, GGA2, ECM1, ISLR, FBP1, JARID2, PCK2, WSB1, AURKB, KDELR3, PRTN3, MSRA, MT1F, CBS, ITGB2, NTRK2, NKTR,
LYZ, ACTN1, LRRC17, IDH2, KLK10, CDH1, CTSG, CCL2, HMG20B, FADS2, CSTA, TMEM123, APPBP2, CTSO, PGGHG, SULT1A1, SH3YL1, TST, ENPP1, MMP7, VSNL1, ALOX5AP, NYNRIN, SFRP4, COL1A1,
MEN1, DSE, IGLL1, TCN1, DLK1, SYNGR3, MYO5C, NID2, RNASE1, NPIPB3, CAPN1, ATG3, ACBD3, CFH, SCUBE2, DCXR, FA2H, CD9, FBXO21, PILRB, PDGFRL, ACSM3, SLC4A4, PHGDH, HBB,
MYRF, DNAJA3, S100A8, RABGAP1L, MTUS1, GAS1, AZU1, MT1M, TENM4, DUOX2, CHST15, CLDN10, CPT1A, ABHD10, PER2, GCNT3, NOTCH2NLA, COL11A1, TRIB3, LCN2, LAPTM5, IRF9, SERPINB6

Down-regulated or lower (249):
ABCB1 ACE2 ACLY ADGRF5 ADGRL4 ADH1B ADIPOQ AFG2B AHNAK2 AKR1B1 AKR1C1 AKR1C2 AKT3 AMACR AMDHD2 ANK2 ANKRD10 ANXA1 ANXA5 AOC3 AQP3 ARHGAP15 ARHGEF3 ASPH ATP1B3
ATP5F1E BMP2 BTG3 CAPN6 CAVIN3 CCDC91 CCL20 CCL21 CCN1 CD55 CD69 CD70 CDC42EP3 CDC6 CDH2 CDH5 CDH6 CES1 CHD7 CHGB CHODL CHRDL1 CHRNA9 CIAPIN1 CLGN
CLIC2 CLIC5 COL15A1 COL4A6 CORO1C CPM CTSC CUL3 CYP4B1 DFFA DLC1 DMD DNASE1L3 DPEP3 DPP4 DUSP1 EBNA1BP2 EIF2S3 EIF5 EMCN EML1 EMP2 ENPP2 EYA4 FAH
FGF13 FGG FHL1 FKBP5 FNBP1 FOLR1 FRZB GGH GGT1 GGTLC1 GHR GIMAP6 GLIPR1 GNAS GNG11 GOLT1B GPC3 GREB1 GRIA2 GRWD1 HEY1 HMGCS1 HMGCS2 HOPX HPGD
HSPB8 IDI1 IER5 IFITM3 IGF2BP3 IL11 IL13RA2 IL6 INSM1 ITGB1BP1 JADE3 KPNB1 KRT7 KYNU LDB3 LIMCH1 LPP LRRFIP1 MAF MAFB MAGEA1 MAGEA12 MAGEA3 MAGEA6 MAL
MCAM MDFIC MEIS1 MYBL1 NEFM NETO2 NFKBIB NKX2-1 NPR1 NR3C1 NSDHL ODC1 OGN P2RY14 P3H2 PAEP PAGE4 PALMD PAPSS2 PAX5 PCOLCE2 PDZD2 PEG10 PELO PFDN6
PFKFB3 PFKP PITRM1 PLCL1 PLK2 PLN PNMA1 PNMT PODXL POGLUT2 PRDX6 PRKCA PTGDS PTGER2 PTGER4 PTP4A1 RAB3B RAD23B RAI14 RBM34 RBMS1 RBP4 REEP1 RELN RGS1
RGS2 ROBO1 RORA RRAD RRAS2 RRS1 RTN4 RUNDC3B S100A10 SAMD4A SCG2 SCGB2A2 SERPINA1 SERPINA6 SERPINE2 SFRP1 SFTPA2 SFTPB SFTPC SFTPD SGCE SINHCAF SLAMF1 SLC25A46 SLC26A3
SLC35G2 SLC38A1 SLC39A8 SLC6A15 SMS SORBS1 SOX11 SPINK1 SPINK5 SQOR STAP1 STC1 STK10 SWAP70 TAF9B TAGLN2 TDG TEK TENM3 TFPI TFPI2 TFRC TGM2 TKT TM4SF1
TMEM158 TNFRSF11B TOB1 TOX TP53I3 TPH1 TSPAN4 TSPAN7 TTR TUSC3 TXN UBA2 UBE2S UBE2V2 UBQLN2 UGT2B28 WT1 WWC1 WWTR1 YBX1 YWHAB ZBTB10 ZDHHC14 ZNF281
